# CPD003 PC3 6H-olmesartan medoxomil-10.0

Organism: Homo sapiens
Source: Enrichr library LINCS L1000 Chem Pert
Set type: genes differentially expressed after treatment with a drug or compound
Resource: https://clue.io/

Up-regulated or higher (30):
- ANXA2P2 (annexin A2 pseudogene 2)
- ATP6V0C (ATPase H+ transporting V0 subunit c)
- BIRC5 (baculoviral IAP repeat containing 5)
- COL4A1 (collagen type IV alpha 1 chain)
- FAM234B (family with sequence similarity 234 member B)
- GNAI2 (G protein subunit alpha i2)
- GPRASP3 (G protein-coupled receptor associated sorting protein family member 3)
- HTR3A (5-hydroxytryptamine receptor 3A)
- HYAL4 (hyaluronidase 4)
- ITGA5 (integrin subunit alpha 5)
- KCTD14 (potassium channel tetramerization domain containing 14)
- KDM4A (lysine demethylase 4A)
- LOX (lysyl oxidase)
- MAP3K11 (mitogen-activated protein kinase kinase kinase 11)
- MBNL1 (muscleblind like splicing regulator 1)
- MCTP1 (multiple C2 and transmembrane domain containing 1)
- NPM1 (nucleophosmin 1)
- PAK4 (p21 (RAC1) activated kinase 4)
- PLSCR2 (phospholipid scramblase 2)
- PPP2R5B (protein phosphatase 2 regulatory subunit B'beta)
- PPP6R1 (protein phosphatase 6 regulatory subunit 1)
- RPA2 (replication protein A2)
- SLC29A1 (solute carrier family 29 member 1 (Augustine blood group))
- SLC35F2 (solute carrier family 35 member F2)
- SLC38A7 (solute carrier family 38 member 7)
- SPICE1 (spindle and centriole associated protein 1)
- SQLE (squalene epoxidase)
- SRCAP (Snf2 related CREBBP activator protein)
- TCTA (T cell leukemia translocation altered)
- TNFAIP8 (TNF alpha induced protein 8)

Down-regulated or lower (70):
- NIPSNAP1 (nipsnap homolog 1)
- KLHL21 (kelch like family member 21)
- AP1M2 (adaptor related protein complex 1 subunit mu 2)
- PSPH (phosphoserine phosphatase)
- CBFB (core-binding factor subunit beta)
- ESS2 (ess-2 spliceosome associated protein)
- BIRC2 (baculoviral IAP repeat containing 2)
- CCL5 (C-C motif chemokine ligand 5)
- ARHGAP25 (Rho GTPase activating protein 25)
- HEG1 (heart development protein with EGF like domains 1)
- CDT1 (chromatin licensing and DNA replication factor 1)
- SUZ12 (SUZ12 polycomb repressive complex 2 subunit)
- ANK2 (ankyrin 2)
- APOC4 (apolipoprotein C4)
- ATP2B1 (ATPase plasma membrane Ca2+ transporting 1)
- HMGCR (3-hydroxy-3-methylglutaryl-CoA reductase)
- FAM131B (family with sequence similarity 131 member B)
- WDR83OS (WD repeat domain 83 opposite strand)
- GZMA (granzyme A)
- HNRNPH2 (heterogeneous nuclear ribonucleoprotein H2)
- SGCB (sarcoglycan beta)
- CORIN (corin, serine peptidase)
- CACYBP (calcyclin binding protein)
- EHMT1 (euchromatic histone lysine methyltransferase 1)
- ALOX5AP (arachidonate 5-lipoxygenase activating protein)
- CCHCR1 (coiled-coil alpha-helical rod protein 1)
- AFF1 (ALF transcription elongation factor 1)
- FAM222B (family with sequence similarity 222 member B)
- DAXX (death domain associated protein)
- DPY19L2P2 (DPY19L2 pseudogene 2)
- CANX (calnexin)
- MVB12B (multivesicular body subunit 12B)
- ADSS2 (adenylosuccinate synthase 2)
- HGFAC (HGF activator)
- FASTKD2 (FASTK mitochondrial RNA regulator 2)
- COLGALT2 (collagen beta(1-O)galactosyltransferase 2)
- ABCG4 (ATP binding cassette subfamily G member 4)
- ATP5MG (ATP synthase membrane subunit g)
- FBXW7 (F-box and WD repeat domain containing 7)
- CLEC4M (C-type lectin domain family 4 member M)
- APRT (adenine phosphoribosyltransferase)
- OXA1L (OXA1L mitochondrial inner membrane insertase)
- AHNAK (AHNAK nucleoprotein)
- BBS4 (Bardet-Biedl syndrome 4)
- CDK2 (cyclin dependent kinase 2)
- MISP (mitotic spindle positioning)
- BECN1 (beclin 1)
- ARPC2 (actin related protein 2/3 complex subunit 2)
- ASGR2 (asialoglycoprotein receptor 2)
- BTC (betacellulin)
- NALF2 (NALCN channel auxiliary factor 2)
- ABCF3 (ATP binding cassette subfamily F member 3)
- HLTF (helicase like transcription factor)
- CHN2 (chimerin 2)
- RASGRF1 (Ras protein specific guanine nucleotide releasing factor 1)
- HEBP1 (heme binding protein 1)
- ATG9A (autophagy related 9A)
- LPGAT1 (lysophosphatidylglycerol acyltransferase 1)
- CYP2A6 (cytochrome P450 family 2 subfamily A member 6)
- DNAI2 (dynein axonemal intermediate chain 2)
- CCDC81 (coiled-coil domain containing 81)
- BRCA2 (BRCA2 DNA repair associated)
- HIKESHI (heat shock protein nuclear import factor hikeshi)
- CROCC (ciliary rootlet coiled-coil, rootletin)
- PLA2G4A (phospholipase A2 group IVA)
- CHIC2 (cysteine rich hydrophobic domain 2)
- GLP2R (glucagon like peptide 2 receptor)
- CREB3L1 (cAMP responsive element binding protein 3 like 1)
- BNC2 (basonuclin zinc finger protein 2)
- ADRB2 (adrenoceptor beta 2)
